Organism: Homo sapiens
Source: Harmonizome dataset LINCS L1000 CMAP CRISPR Knockout Consensus Signatures
Set type: gene perturbation
Association: gene-gene associations by differential expression of gene A following perturbation of gene B
Measurement: gene expression by L1000 assay

Increased expression (249):
DNAJA3, CD36, PEG3, ADO, CX3CR1, GAS1, TIMM17B, ANXA6, DKK1, LSM5, STAT5B, EIF2S3, SELL, CXCL14, GSTM3, HBB, ACTA2, PPA1, LAPTM4B, COPS7A, KRT23, CPVL, TIMM22, MARCKS, CXCL12,
PKIA, ADH5, DLK1, ITM2A, NSG1, CPS1, PCOLCE2, PDE4B, MAP7, CRABP1, TYRP1, IFI27, LMO2, IFI6, GNG11, NHS, ALCAM, SCGB2A1, RCN2, CASP2, CGA, CLU, TFPI, SKP1, CCND1,
HSD17B2, HNMT, RTN2, DPYD, PODXL, CHN2, TSPAN3, IMPA2, LGALS3BP, HOMER1, HAL, ASRGL1, RPN2, PSMA7, NAB1, ADAMTS5, PLPBP, LAGE3, IDO1, SPARC, NXT2, NDUFC1, FRZB, LOXL2, COLEC11,
SKIC8, ENPP1, RPA3, MSX1, CA2, SELENOW, HINT1, UXT, SLC25A15, ACTG2, SLC4A4, TAF9B, ENSA, SCGB1D2, SGK1, NDN, F3, AGTR1, LIMCH1, AK4, FERMT2, RECK, MDH1, PRDX4, ZNF512B,
LYPLA1, PQBP1, LDB3, ATRAID, BBX, MRPL19, SCGB2A2, GGH, TNFAIP6, TPBG, HERC5, ICAM3, HSPA8, PLLP, FABP4, KRT10, MAGEA3, AKR1B10, COL3A1, LYRM1, ABCA8, CCT4, RNF167, CNIH1, RBMS1,
GUCY2C, PLK1, PRKD3, HNRNPL, NIBAN1, KYNU, AQP3, ALG8, LAMC1, ANAPC13, ALPL, GATM, ERLIN2, NDUFB5, NPY1R, LGALS13, HMGN1, NLGN4X, TRMT112, MRPS16, IFIT1, ATP5MJ, MEIS1, SLCO3A1, AKR1C3,
FNBP1, DKK2, MYBPC1, ENO3, ZFPM2, CP, POLE2, TRIM14, C1orf115, BAZ1A, FSTL1, LCP1, IFI44, ASH2L, ASB9, LPAR1, LY6E, PRIM1, PADI2, UQCR10, VCL, DEFB1, PDLIM3, HSDL2, EIF4EBP2,
ANXA4, PIGP, PRPS2, CDK1, SNX3, SNAI2, MCTS1, UBE2C, PSMD10, GTF2H2B, SNRPG, AOX1, PUDP, LANCL1, COX7C, KCNE4, ARHGAP32, VPS35, PJA2, SHQ1, GPM6A, PTGIS, ASPH, SLC15A2, CCDC90B,
CNOT7, GREB1, AP3S1, PDLIM2, U2AF1, CEL, DCPS, TDP1, RHOBTB1, THYN1, CD302, CSPG5, LSM3, RASSF2, STS, NDUFA8, MACIR, RNASEH2A, SAMHD1, RPP30, SLC39A8, SLC35G2, UBR7, HIGD1A, CRELD2,
POLR2I, MRPS11, EIF4EBP1, TOB1, P4HA1, CCNG1, GNG5, SLC2A10, GNAS, C5orf15, ANK3, LAMP5, PIP4K2A, GLUD1, GBP1, PRKCA, STT3A, MGST2, NUDT21, NDUFAF3, EEF1A2, IFIT5, ASAP1, PTHLH

Decreased expression (249):
CD9 CHAC1 CHIC2 CHI3L1 HSPB1 LEF1 POU2AF1 ASNS IPO13 SIRT3 EMP1 PGGHG JAG1 FIS1 CYP1B1 RHOB EGR1 PXN TXNDC9 ARID1A CCN2 AMDHD2 MZB1 EIF2AK3 ALDH1A1
UCHL1 SYBU DNAJB2 DSP TACC2 CTSZ HBEGF BLNK MLXIP TGM2 SFRP4 MYO6 HLA-DQA1 ACSL1 SPAG1 STK38 AKAP9 SMAD7 SERINC5 CD44 SNRNP70 CDC34 GEM GADD45A ELL2
ANKRD10 TPSAB1 IGFBP2 FOXD1 TARS1 ZKSCAN1 CLIP2 RANBP2 BPGM PCP4 TNFRSF17 RETREG1 DEPP1 KLHL24 MARCHF6 GCLC SCD NAPA APOC1 PDCD4 PIK3CA VAMP8 INHBA CD55 ACADVL
KRT15 RNF19B CAPG MAGEA4 CLDN4 RRBP1 CNPPD1 DDIT3 STAP2 TUBB2A LSR IRF6 ENO2 ZNF195 MED13 AEBP1 MMP14 MERTK FGD6 WDR7 OS9 CDK14 TACSTD2 MATN2 H1-0
SIAH2 NSDHL NDRG1 UBXN6 MAP7D1 SLC35D1 CHKB ABI1 GATAD1 TPD52L1 FRS2 RHCG MT1X PLXNA3 GAS6 YARS1 HMGB1 TSPAN1 DMPK CIZ1 EIF5B TGFA ARG2 MGP PPM1A
ATP1B1 SLC7A5 PAX5 ITM2C LTF PPP1R15A PRUNE2 CD151 HERPUD1 DNAJB9 LRRC42 UBE2V1 GSPT1 OGA KIF5B LTB CERS6 PTK2B RAPSN RIT1 NUPR1 PPFIA1 MUC4 MAZ NCOR2
MICU2 SCNN1A MYO1D SYNE3 SOD2 TENT5C CD79A GOLM1 BTG2 ABCA3 PERP TUBB3 NMB BCL2L1 PER1 ZNF394 CDK6 TFF3 TUT7 EFNB2 SMG7 PIEZO1 GALNT3 OGFRL1 SATB2
FADS3 PALM SQSTM1 NARS1 UGCG CA12 MBTPS1 IFRD1 SPRR2B ARHGEF3 GARS1 JCHAIN NOL8 TBC1D2 TPST2 CD81 MTPAP FAM193B HSPA6 ABCC3 RCBTB1 TNFRSF21 USP47 CYP1A1 CHD8
ATF3 USP3 CTBP2 HDAC5 SLC7A1 PLTP FLJ22184 ICAM1 ELN PIN1 CRNN SCEL CD2AP YME1L1 MICAL1 LYN ECHDC2 KCTD5 CPSF4 TOP6BL ZNF331 ECM1 TFB2M RAMP1 ARL4A
CSK ARHGDIB NSUN5P1 BCL7A VPS4B YIPF3 RHBDF1 UBE2J1 ZSCAN18 CD37 MICAL3 SEC62 GOLIM4 TARBP1 REG1A MAD1L1 MED15 ABCF1 RNF128 PRKD2 RSRC2 RAB25 DNAJC2 MAPKAPK2

Gene list: PTGER1
prostaglandin E receptor 1 (subtype EP1), 42kDa. The protein encoded by this gene is a member of the G protein-coupled receptor family. This protein is one of four receptors identified for prostaglandin E2 (PGE2). Through a phosphatidylinositol-calcium second messenger system, G-Q proteins mediate this receptor's activity. Knockout studies in mice suggested a role of this receptor in mediating algesia and in regulation of blood pressure. Studies in mice also suggested that this gene may mediate adrenocorticotropic hormone response to bacterial endotoxin. [provided by RefSeq, Jul 2008] (NCBI Entrez Gene Database, 5731)
Link: https://ncbi.nlm.nih.gov/gene/5731
